# Clarithromycin-476 mg/kg in Water-Rat-Liver-5d

Organism: Rattus norvegicus
Source: Enrichr library DrugMatrix
Set type: genes differentially expressed in rat or human cells and tissues after a compound
Resource: https://ntp.niehs.nih.gov/drugmatrix/

Up-regulated or higher (290):
Abhd14b Acly Acsl4 Akr1a1 Akr1d1 Alas1 Amfr Ang Anpep Apoa1 Apoa2 Apoc1 Apoe Apoo Araf Asgr2 Tat Atp1b1 Atp5mc1 Atp5mc2 Atp5mc3 Atp5po Atp6v0b Atp6v1c1 Baat
Babam2 Banf1 Baz1b Bckdhb Bola1 Bri3 Bsg C18h18orf32 C1qbp C9 Calm3 Cd302 Cd3d Cdh1 Cdo1 Cdv3l1 CES5 Chmp5 Churc1 Cisd1 Cisd3 Cldn3 Clk4 Coa5 Col18a1
Commd6 Cops9 Copz2 Cox14 Cox19 Cpb2 Cpt1a Crb3 Cstb Cuta Cyb5a Cyp1a2 Cyp2a2 Cyp2c6 Cyp2e1 Cyp3a18 Cyp3a23-3a1 Cyp51 Cyp7a1 Dctpp1 Degs1 Depp1 Dhrs1 Dhrs3 Dio1
Uox Dpagt1 Eef1b2 Eif2s1 Emc3 Ephx1 Ethe1 Fabp7 Fam98a Farsb Fbxo9 Fcf1 Fetub Fh Fkbp11 Fkbp1a Fmc1 Fmo1 Fmo5 Fth1 Gamt Gdf15 Glyatl2 Gna12 Gnb1
Gnpnat1 Grhpr Gsta2 Gstp1 Haao Hand1 Hcfc1r1 Herpud1 Higd2a Hnrnpk Hprt1 Hrg Hsd17b2 Hspb3 Htr4 Iah1 Icam1 Igfbp2 Itih4 Itpa Jade1 Jtb Kansl2 Pnp Klkb1
Kmt2b Lage3 Lamtor1 Larp7 Lcat Manf Mat1a Mcee Med25 Mgat3 Mpc1 Mrfap1 Mrpl17 Mrps12 Mrps24 Mrps33 Msrb1 Mtarc2 Mvd Myadm Naxd Naxe Ncln Ndufa10l1 Ndufa3
Ndufb11 Ndufb5 Ndufb8 Nedd8 Nipsnap1 Nit1 Nit2 Nme1 Nme3 Nptxr Nr0b2 Nrbp2 Nudt14 Nudt16l1 Nupr1 Pbld1 Pfdn1 Pfkfb1 Phpt1 Pip4p1 Pitpnb Pkig Plau Pold4 Polr1h
Polr2g Polr2i Ppp1ca Prdx1 Prdx4 Prelid1 Prkd3 Proc Prodh2 Psma2 Psma6 Psmb3 Psmb7 Psme1 Ptgr1 Pxmp2 Rab11a Rab29 Rarres2 Rbis Rbp1 Reln Retsat Rexo2 RGD1561181
RGD1564906 Rheb Rnd2 Rnls Rpl10a Rpl12 Rpl18 Rpl21 Rpl23 Rpl29 Rpl32 Rpl35a Rpl39 Rps10 Rps15 Rps17 Rps20 Rps6 Rraga RT1-Da Rtl8a S100a16 S100b Sar1b Scp2
Sds Sec31a Selenof Selenow Sephs2 Serpina3c Serpina3n Serpind1 Serping1 Sert1 Shox2 Slc10a1 Slc19a2 Slc2a2 Slc2a5 Slc37a4 Slc38a4 Slco1a1 Slpi Smad5 Smpd1 Sod1 Sparc Spcs3 St3gal6
Stat2 Stbd1 Stmp1 Sub1 Tbca Timm10 Timm8a1 Tmed10 Tmem126a Tmem134 Tmem14c Tmem176a Tmem205 Tmem218 Tmem223 Tmem256 Tmem50a Tnf Tor1a Tpsb2 Tpt1 Trappc6a Trim28 Tst Txn1
Ubl4a Ufsp2 Ugt2b15 Uqcc2 Urah Use1 Uxt Vdac2 Vkorc1 Vps29 Washc3 Wbp2 Wfdc2 Yipf1 Yrdc

Down-regulated or lower (310):
RGD1563521, Cth, Mrpl30, Zc3h15-ps3, Rbm8a, Tcp1, Ebp, Spon2, Acat1, Oas1k, Pgrmc2, Laptm4b, Chka, Gda, Esd, Cyp2c22, Pop5, Ddc, Ankrd13c, Psma4, Gbe1, Slc27a2, Hibadh, Chchd3, Pttg1ip,
Eef2, Cops6, Cxxc5, Ier2, Crot, Plpp5, Rdh7, Pgap6, Nipsnap3a, Pgk1, Sdcbp, Acsl1, Cox18, Glod5, Cbs, Nedd4, Tfrc, Immt, LOC685548, Acaa2, Cept1, Ube2b, Srd5a1, Fam162a, Gnmt,
Asgr1, Ccl6, Sigmar1, Raly, Gdi2, LOC120102456, Pfdn5, C1s, Fads1, Aox1, Cavin3, Slc16a1, Tsku, Ahcy, Pemt, Ehhadh, Ybx3, Psma1, Kcna2, Gstt3, Adh1c, Kynu, Gckr, Ybx1, Ppp1r3c,
Map2k5, Snw1, Mrps7, Atp5f1a, Btg2, Cideb, Vmp1, Tm4sf4, Ldhal1, Gjb1, Mrps23, Selenop, Nlgn2, Pcmtd2, Mif, Comt, Rcl1, Smim14, Fabp1, Dlg1, Gls2, Fads2, Irf2bpl, Tmcc2, Maob,
Nrep, Il1rap, Dpys, Nme2, Osgin1, Pnrc1, Adtrp, Gk, Amacr, C4bpa, Canx, Rab5if, Dnajc3, Sypl1, Adi1, Abcb11, Uba2, Shmt2, Pmvk, Lipc, Pdia3, Stard10, Usp18, Mxd4, Khk,
Rpl6, Cox5a, Slc6a13, C1qa, Acox1, Cd74, Abcf1, Tfam, Insig2, Aldh3a2, Ca3, Zfp36l1, Rtcb, Dus1l, Isca2, Ninj1, Cyp4f6, Mpst, Ebpl, Nr1h3, Rai14, Clec4f, Slc22a1, Sult1a1, Mtarc1,
Ccng1, Clpx, Dstn, Cops4, Agpat2, Ftcd, Aadat, Slc25a30, Atp2b1, Echs1, Hsd17b12, As3mt, Gck, Hacl1, Acadl, Cmbl, Pacc1, Bkgd, Sult2a1, Uqcrc2, Zfp260, Prph, Tacr1, Gsta3, Dmgdh,
Pck1, Hmga2, Psmd3, Stac3, Lman1, Hspa5, G6pc1, Gc, Echdc2, Plk2, LOC366772, Inmt, RGD1565157, Furin, Secisbp2l, Slc34a2, Fgb, Oaf, HSD3B, Rpl10, Anapc2, Vtn, Apoa5, Asic3, Dohh,
Enpp3, Rps19, Gpat4, Mst1, Lypla1, Pmpca, Fbxw5, Lamp2, Tmed9, Mdh2, P4hb, RGD1565889, Ghdc, Suclg1, Ppa1, Ppcs, Chpt1, Inhbe, Vps51, Glul, Znrf1, Plpp3, Pxmp4, Pdia5, Ugp2,
Pkdcc, C1qb, Rpp14, Ltap1, Alas2, Slc22a7, Acss2, Arf5, Napa, Ei24, Hspa8, Tagln2, Hsd17b6, Hp, Acads, Tubb4b, Net1, Rnf130, Chkb, Serp1, Ccdc126, Akr1c14, Hsd17b10, Acsl3, Sult1e1,
Tsc22d1, Uqcrh, Nt5e, Spp2, SULT1C1, Serpina10, Mpnd, Ldha, Tln2, Pon2, Notch2, Ctsc, Creg1, Mrpl43, Sdhb, Csrp1, Sts, Pdia4, Alb, Csad, Etfb, Ephx2, Idi1, Pah, Sc5d,
Pon1, Fasn, Wbp1l, Bmal1, Cycs, Hadhb, Dpyd, Dnpep, Tmed2, Pgrmc1, C3, Mlycd, Sdf4, Rpsa, Acadvl, Nudt4, Ces1c, Ubqln1, Fmo3, Acyp1, Sars1, Rrp7a, Psmc2, Popdc2, LOC120101643,
Rida, Sdhd, Cpt2, Cpn1, Decr1, Hao2, Itih3, Adora3, Phlda3, Pecr
